Organism: Mus musculus (genes given as human orthologs)
Source: Harmonizome dataset RummaGEO Gene Perturbation Signatures
Set type: gene perturbation
Association: gene-gene perturbation associations by differential expression of genes across RNA-seq samples from NCBI GEO
Measurement: gene expression by RNA-seq

Increased expression (368):
ABCD1, ACLY, ACSS2, ADAM11, ADAMTS6, ADI1, ADISSP, ADRA1B, AGAP2, AGMAT, AGXT2, AKR1D1, ALAS2, ALB, ALDH16A1, ALDH1B1, ALDH1L1, ALDOC, AMBP, ANKRD33B, ANKS1B, ANTXR2, APOA4, APOC2, APOC3,
APOC4, APOF, APOH, APOM, AQP8, ARF6, ARHGAP26, ARHGEF16, ARHGEF19, ARL6IP5, ARRDC2, ARSG, ASS1, ATG4A, ATG9A, ATL3, ATOSA, ATP1A1, ATP1B1, ATP2B2, B2M, BCL2L14, BCO1, BHMT2, BMP1,
C10orf143, C1orf115, C1orf50, C1QL4, C2CD2, C8B, C8G, CA8, CALD1, CALM2, CALML4, CAMK1D, CAMK2B, CARD14, CASP3, CBLN3, CCDC43, CD46, CDH18, CDH2, CDHR2, CDHR5, CEP44, CHRNA4, CIB2,
CIDEB, CITED2, CKS2, CNDP1, CNP, CNTNAP1, COL5A3, COQ8A, CPN2, CREB3L3, CSTB, CTSH, CTSL, CYP2R1, CYP51A1, CYSTM1, DEXI, DHCR7, DHFR, DHRS1, DMGDH, DNAJC22, DNPH1, DNTT, DPP4,
DPYD, DSPP, DYNLT3, EAPP, ELL3, ELOVL2, ENPEP, EPHB2, ERC2, ERF, ESPN, ETHE1, ETNPPL, EVI5, EXTL1, F10, F12, F2RL1, F7, FAABTP, FADS1, FADS3, FAM131C, FAM3D, FAM8A1,
FBXL3, FBXO34, FGFR4, FN3K, FNDC4, FOXL3, FOXP4, FTL, FUCA1, FYB2, GABBR2, GAMT, GAS2, GAS6, GC, GCKR, GHRL, GIMD1, GIPC2, GM2A, GNA14, GNAT1, GNMT, GPAM, GPC1,
GPC4, GPR12, GPRC5C, GRB14, GRIA3, GSDMD, GSS, HAAO, HABP2, HABP4, HAPLN4, HAUS8, HCRTR2, HEBP1, HGFAC, HJV, HMGCR, HOGA1, HPX, HS3ST6, HS6ST1, HSD11B1, HSD17B13, HSD17B7, IDNK,
IKBKB, IL17RA, INPP5F, INSIG1, ITGB1BP1, IYD, KCP, KHK, KLHDC3, LAGE3, LANCL1, LARGE1, LASP1, LECT2, LGALS8, LGR4, LOXL4, LRRC3, LRTM1, LSR, LY6E, LZTS3, MAN2B2, MAP3K13, MAPT,
MAS1, MASP1, MBL2, MEIOB, MFSD1, MGAM, MIMS2, MKRN1, MKRN2OS, MSMO1, MSRB1, MVB12A, MVK, MYH10, NDST1, NECAB1, NFYB, NIT2, NOTCH2, NQO1, NQO2, NRN1, NSDHL, NTN3, OCIAD2,
OLFM3, OS9, P2RX4, PAH, PARP16, PCSK9, PCYOX1, PCYT1A, PDLIM1, PECR, PEMT, PERP, PGCKA1, PGLYRP2, PGM3, PGPEP1, PHLDB3, PI4K2A, PIPOX, PLA1A, PLIN3, PLS1, PLXNB1, PM20D1, PNPO,
POLR3G, PPARG, PPIB, PPP1R21, PRDX4, PRKRA, PRNP, PROC, PRXL2B, PSMA4, PSMB8, PSTPIP2, PTER, PTGR3, PTK6, PTP4A3, PTPRF, PTPRK, QPRT, RANBP10, RASL10B, RASSF8, RBM24, RHBG, RMDN2,
RNF13, RNF149, ROBO1, RPA1, RUNDC3A, S1PR1, SC5D, SCG2, SCG3, SCLY, SDC2, SEC14L2, SEC16B, SELENOW, SEMA4A, SERINC5, SERPINA12, SERPIND1, SESN3, SGMS2, SH3BGRL, SHMT1, SHOX2, SIGIRR, SLC13A3,
SLC1A4, SLC22A7, SLC23A2, SLC25A1, SLC25A23, SLC26A1, SLC35F1, SLC35H1, SLC39A11, SLC39A4, SLC5A1, SLCO2B1, SMCO4, SMPD3, SNRNP25, SNTA1, SPATS2L, SPC24, SPINK1, SPSB4, SQLE, STAP1, SUB1, SULT1B1, SUMF1,
SVIL, SZRD1, TAF13, TAFA2, TBC1D31, TCEA3, TERT, THNSL2, TINAG, TIPE1, TJP3, TM7SF3, TMEM144, TMEM176B, TMEM25, TMEM82, TMEM86A, TMEM86B, TMPRSS2, TMX2, TOP1MT, TPCN1, TPI1, TRH, TSPAN12,
TSPAN31, TTC23, TTC36, TTC39A, TTR, TTYH2, UBE2L6, UBE2R2, UBE2U, UGP2, UMAD1, VCPKMT, VTN, WASHC2C, WDR91, WFDC2, XDH, ZNF750

Decreased expression (402):
AACS, ABAT, ABCC3, ABCC4, ABHD2, ABHD6, ACAA1, ACAD10, ACADM, ACO2, ACOT13, ACOX1, ACOX2, ACSF2, ACSL1, ACSM3, ACTR3, ADAMTS15, ADAP1, ADCY6, ADGRG2, ADGRV1, ADHFE1, ADIG, AGPAT1,
AKR1B1, ALDH5A1, ALDH6A1, ALPL, AMDHD1, AMOTL2, ANAPC5, ANKRD22, ANKRD40, ANO2, APLP2, AREL1, ARHGAP4, ARHGEF9, ARRB2, ARSA, ARSB, ASB3, ATP9A, ATXN10, AWAT2, BCKDHB, BCKDK, BCL2L13, BKGD,
C9orf152, CA2, CA3, CAB39L, CAMKK2, CASZ1, CAVIN2, CCND3, CCT2, CD36, CDK18, CELF2, CENPV, CEP68, CERS6, CES4A, CFAP144, CFAP54, CFD, CHCHD10, CHCHD6, CHDH, CHP1, CHPT1, CIDEA,
CIDEC, CISD3, CLSTN3, CLYBL, CMAS, CMTM4, CMTM7, CNMD, CNST, CNTRL, COLEC12, CORO1B, CORO2B, CPNE1, CPT1B, CRAT, CTSE, CYB5A, CYCS, CYP19A1, CYP2E1, DCST2, DDAH1, DDB2, DDHD2,
DDO, DECR2, DHRS13, DIO1, DLEC1, DLST, DNAJB13, DNAJC28, DOCK4, DOK2, DPP8, DUOX1, DUOX2, DUOXA1, DUSP3, EBPL, ECI1, ECI2, EEPD1, EFR3B, EIF4EBP3, EIF4G3, ELMO2, ELOVL7, EMC8,
EPHX2, ERMP1, FA2H, FABP3, FABP4, FAM107B, FAM89A, FBXO3, FBXO31, FEV, FHDC1, FITM1, FITM2, FKBP1A, FLOT2, FMN1, FOXP2, FPR1, FSD2, FZD4, GAL3ST1, GALK1, GALNT1, GALNT2, GATC,
GCDH, GDE1, GLOD5, GNAI1, GNE, GOLM2, GPAT3, GPAT4, GPCPD1, GPD2, GPR146, GPR15LG, GPR39, GPRASP3, GPRC5B, GPX1, GPX4, GSTT1, GTF2B, H6PD, HAO1, HCK, HIBCH, HIP1R, HK2,
HMGCL, HP1BP3, HR, HSD17B10, HSD17B11, HSD17B12, HSD17B2, HSD17B4, HSDL2, HSPB1, HTRA3, HYAL1, IARS2, IBTK, ICMT, IDH2, IDH3A, IDH3G, IDUA, IER3, ILK, IMP4, INSR, IPO5, IQSEC1,
IVD, JAK3, KBTBD11, KCNK3, KDM2B, KIAA0040, KIAA0319, KIAA0930, KIF1C, KLHDC7A, KLHL7, KRCC1, LAPTM4B, LCLAT1, LEPR, LIMCH1, LIMK1, LMAN2L, LMO2, LMTK1, LPL, LRRC39, MAN2A2, MAP1LC3A, MCCC2,
MCRIP2, MDH2, MEGF9, MFN2, MGST3, MICAL3, MIGA1, MKLN1, MLST8, MMD, MME, MNMIP1, MPP7, MPRIP, MPST, MRPL45, MS4A8, MTHFD1L, MYO1C, MYO1D, MYO5B, NAP1L1, NDUFAF4, NDUFS1, NEDD4,
NFKBIZ, NLK, NLN, NLRP10, NLRP12, NMT1, NMT2, NRROS, NTRK1, NUCB1, NUDT14, NUDT18, NUTF2, OLIG1, OR51F1, OSGIN2, OTOP1, P2RY1, PABPC1, PANK1, PAQR7, PAQR9, PC, PCP4L1, PCSK6,
PDE3B, PDHA1, PDILT, PDXDC1, PDZD8, PEX11A, PFKFB1, PFKFB3, PHF19, PHLDB1, PICALM, PIEZO1, PIGP, PITPNM1, PITPNM2, PITRM1, PKNOX2, PKP2, PLA2G12A, PLA2G6, PLEKHG4, PLIN4, PLPP5, PLTP, PNPLA2,
POLG, POLR1B, PPM1A, PPM1K, PPM1M, PPP2CA, PPP2R2D, PPP2R3A, PRKCE, PRKCI, PRKD1, PROCA1, PRTN3, PRXL2A, PRXL2C, PTCHD1, PTGR2, R3HDM2, R3HDM4, RAB34, RAB43, RAD1, RAD51B, RASSF3, RDH16,
REEP6, RGS19, RNF145, RTF2, RUFY4, S100A11, SDCBP2, SDR39U1, SEMA4B, SFXN1, SH2B2, SH3BGRL2, SLC12A7, SLC22A23, SLC24A3, SLC25A10, SLC25A20, SLC2A1, SLC9A6, SMAD9, SMARCC2, SMPDL3A, SNU13, SORBS1, SOWAHC,
SPTLC2, STRADB, SUCLG1, SUCLG2, SULF2, SUSD1, SYNE3, SYNM, SYTL4, TAPT1, TBC1D16, TBC1D20, TBC1D30, TBC1D9B, TBKBP1, TDRP, TFB2M, TGFBRAP1, TGM2, THRSP, TLCD2, TLCD5, TLN2, TLR5, TMCC3,
TMED5, TMEM120A, TMEM134, TMEM64, TMEM87B, TMEM98, TMTC2, TNS1, TPD52, TPM2, TREH, TRIB3, TSPYL1, TTC3, TTPA, TXNIP, UCP3, UNC119, UQCRC2, UTP18, VLDLR, VNN1, VPS41, WWTR1, XRCC4,
ZNF423, ZNF703

Gene set: GSE162276_2_v_0_pparg_mouse
hf/tzd c control mouse tzd (rosiglitazone maleate) disease non alcoholic steatohepatitis diet high fat id pg liver vs hf ko hepatocyte specfic ppargamma hepatocytes nash disease non alcoholic steatohepatitis diet high fat id pg liver (RummaGEO, )
Study: GSE162276
Link: https://rummageo.com/term-search?q=GSE162276
